GSE195568_2_v_7_palbociclib_human
Homo sapiens, Harmonizome dataset RummaGEO Drug Perturbation Signatures

met5a normal mesothelial cells immortalized sv40 cell line met 5a vs palbo 1 malignant pleural mesothelioma cells cell line nci um palbociclib days (RummaGEO, )

Study: GSE195568
Link: https://rummageo.com/term-search?q=GSE195568
Set type: drug perturbation
Association: gene-drug perturbation associations by differential expression of gene following drug perturbation
Measurement: gene expression by RNA-seq

Increased expression (501):
NPEPL1, ETNK1, DESI2, MFSD1, CCDC89, CCNO, GSTO1, MPG, TPBG, RNF135, CXCL3, UROS, MANBA, NBPF15, DGKG, RCN1, HACD4, RPS27L, LETM1, FTCDNL1, GIT2, SERPINE1, MARCHF4, PRNP, RNF149,
LARP6, VSTM2L, ZMYND8, EMC10, CD151, LRPAP1, LOX, PLEKHG4, MYC, NEK11, ITGB5, SLC35F5, MVP, PTPRF, MEDAG, OCIAD2, IL32, ANXA7, NDRG1, NPAS2, DRAM1, SP100, CA12, CAPN2, MID2,
GATA5, SSC5D, STAT5A, PTPRM, UBTD1, REXO2, UBC, HSD11B1, PIK3R2, SOD2, COL27A1, PRKCE, STK10, LNPEP, FAM171B, RPLP0, CKAP4, STEAP1B, HCLS1, FKBP10, APLP2, RAB5C, SYNE1, SLC9A7, SESN2,
ICAM1, ECI2, GNPTAB, IFI16, LACTB, AKT1S1, G0S2, PRKCA, CLDN16, IRAK2, GNA12, NADSYN1, STS, METAP1, SLC9A2, VIM, DUSP3, KIF1C, LRP10, STEAP3, RGS3, GSN, ANXA1, TNPO1, TRIM66,
HRNR, CHIC1, KLHL5, LDHB, ERN1, SERPINB8, MXD4, UCHL1, TAOK3, GJA3, KIAA1217, IL17D, TRIOBP, CARS1, PPP2R2C, ATP6V0E1, CD63, EIF2AK3, SLTM, ADGRE5, ARMCX2, MEF2C, WIPI1, CLIP4, PLBD2,
SMPD1, SCG5, VEGFA, CALHM2, F8A2, ITPR2, BAG3, DOK7, BAIAP2L2, ZDHHC1, SEPTIN9, MRGPRX3, ARMCX1, FAM234A, NBR1, SLC25A22, WNK4, CSF2RA, MMP3, UGGT1, MBNL2, ABCC4, ANK2, PLK2, SETD7,
PLOD2, MYCBP2, DOCK4, RNF213, COXFA4L3, COBLL1, ZFP36L1, EVC, APOBEC3D, DNAH5, TNFRSF6B, BCAT1, FBXW8, SLC75A1, KLHL21, ZBTB47, DDR2, C1D, PABPC4, CPPED1, FAM174A, RRAS2, SDF4, LGALS3BP, AKR1B10,
EEIG1, LAMP1, CARD11, SAXO4, UBR3, TBC1D2B, RHBDF2, SH3TC2, LHFPL2, RETREG3, NR3C2, GALNT15, PSG5, PIGG, MACIR, RPA4, MGLL, DNAJC10, SCARF2, TMEM87B, UBR4, ZNF626, BNC1, STAT2, TOM1,
RAB8B, SHOX2, SERPINE2, NIPAL3, EFNA5, CRYBG3, DIAPH2, LURAP1L, TNIK, OAT, THBS2, GADD45A, CFLAR, SAMD9L, CDC50A, MAP1B, MYOF, SMARCA2, DKK3, NPEPPS, HDAC9, ATM, MBLAC2, VAT1, FAM180A,
STC2, PPARD, SNX33, TPRG1L, HIPK2, NAV1, DYNC1H1, EVA1A, SAMD9, RPS6KA2, TK2, IRAK4, TGFBR2, LINC02610, GALNT2, SIRPG, EVC2, GOLT1B, PAPSS2, TMEM178B, ADAMTS2, IGFBP4, DPP4, PTPRB, B4GALT4,
SATB1, LAYN, IL6ST, CTTN, CMAS, SLCO3A1, CLDN1, PIK3IP1, ERAP2, TBC1D2, NABP1, LRRFIP1, MARVELD1, ABI3BP, GALNT3, PPP1R18, RTN4, NAP1L3, NRBF2, KRT7, SEC61A1, SIRPB1, FBXO31, CCDC91, SLFN5,
QSOX1, MACF1, BABAM2, CHPF, APP, AHNAK2, AFAP1, CNRIP1, EHBP1L1, SELENOM, REEP5, MTCH1, NAP1L2, TTLL12, DLL1, TRAM2, ERC2, CAMK2D, ZBTB20, THNSL2, ITGA3, FLII, MPV17, PARVB, GRB14,
TBC1D22A, UST, WIPI2, EXT2, UGCG, RIOK3, PXDN, ERGIC2, CCRL2, APBB2, TRIM26, PINK1, RASSF8, TGFA, LOXL2, EPAS1, HOOK2, CORO2B, MAEA, TLR4, PIEZO1, UBL3, PANX2, CALCOCO2, CYFIP1,
IGFBP3, PLAAT3, GNPTG, RANBP2, UBE2L6, PNPLA6, NT5E, YIF1A, S100A6, JAK1, PI4K2A, GLS2, ARAP1, FGFR1OP2, APOL2, GRPEL1, PLK3, TMEM9B, FBXL17, DPP3, ALDH2, IFIT1, DYSF, ATP10D, FBN1,
SRGAP1, ALCAM, PCNX2, OPTN, STEAP2, F8A3, PLXDC2, HSPG2, SORCS2, NCOA4, SNX29, RHOD, TNIP2, RELB, ITPRIPL2, PLAGL1, PNPO, PPFIBP1, UGT1A8, ATP11C, ZDHHC7, CYLD, EEA1, KDSR, TAC4,
KIAA0930, RECQL, TXNRD1, MDFIC, EPG5, GPRC5D, HSD17B12, CDH13, GAN, PLCD3, HDLBP, NFE2L3, ITGA5, PDE2A, ROBO1, CNTNAP1, PPP1R3G, TMEM129, BICD1, RIN1, LYSMD3, CHST11, CYBRD1, PYCARD, BLTP2,
CTBP1, MAPKAP1, MYO1B, HYCC1, BEST1, BACE2, ZC3H12C, CELF2, KLK10, MYO6, OSMR, GSDME, DNMBP, IRX1, OSBPL6, FTH1, CXCL8, CPZ, DYNC1I1, CCDC9B, PPA1, ITGB1, JUN, NPDC1, ATP6AP2,
TSPO, FGFR1, C1RL, EGFR, ARB2A, HEBP1, CD99L2, MAP1LC3B, PCDHGB1, TIMP4, CRMP1, NMRK1, ZBTB38, F3, SLC6A4, LY96, NOG, PTPRJ, SQOR, CHSY3, MMP17, PCDH1, SLC35F6, ATL1, IDH1,
GFOD1, IL18, KCTD20, NFAT5, RND3, CD59, LY75-CD302, PHGDH, FHIP2A, PARVA, STEAP1, PERP, SLC10A6, C11orf68, F2RL2, SEMA4B, SUMF1, ADAM23, SEMA3C, NRG1, TRIM25, CD44, BCAR1, MAP3K20, MRC2,
DCUN1D3, MRPS35, MLXIP, ADM2, AK4, CYB5R3, SATB2, LGALS3, PEBP1, ABTB3, ZNF516, DPYD, EFR3A, FAM114A1, LHPP, CMTM7, GLRX, SLC35C1, FOSL2, CD163L1, NT5C2, TIMP2, MAN1A1, ANXA4, CD81,
STX3

Decreased expression (502):
ABHD11, ACBD7, ACP4, ACTG2, ACVR2B, ACYP1, ADCY1, ADGRF5, ADGRL3, ADH1B, AIF1L, AJUBA, AKAP5, ALDH1A1, ALDH1L1, ALDOC, ALPG, ALPP, ALX4, ANKRD30A, ARHGAP11A, ARHGAP11B, ARHGAP19, ARHGAP33, ARHGEF39,
ARRB2, ASF1B, ASRGL1, AURKB, B3GALT2, BARD1, BARX1, BEX2, BLM, BMP4, BMP5, BRCA1, BRCA2, BRINP3, BTBD3, BTG3, BUB1B, C18orf54, C1orf198, C20orf204, C21orf58, C4orf46, C5orf46, CA9, CABCOCO1,
CACNA2D2, CAND2, CARMIL3, CBFA2T3, CBLN1, CBX2, CCDC183, CCDC77, CCDC8, CCDC92B, CCHCR1, CCM2L, CCN2, CCNA2, CCNB2, CCNE2, CCP110, CD37, CDC25C, CDC45, CDC7, CDCA3, CDH24, CDK1, CDKN2A,
CDKN2B, CDKN2C, CDKN3, CDT1, CENPQ, CENPW, CEP85, CHAF1A, CHD6, CHDH, CKAP2, CKS1B, CLSPN, CNTROB, COCH, COL14A1, COL26A1, CPB1, CPSF4, CRISPLD2, CSGALNACT1, CSPG5, CYP27C1, CYTH2, DEPDC1,
DEPDC1B, DHFR, DHTKD1, DLGAP5, DLL3, DLX2, DLX4, DMBX1, DMRTA1, DNA2, DNAJC15, DNASE1L2, DOT1L, DPYSL4, DPYSL5, DYNC2I2, E2F2, E2F8, EDN2, EDN3, EFHD1, EFNB3, ELAVL2, ELOVL2, EME1,
ENOX1, EPPK1, ERP27, ESCO2, EXO1, EZH2, FAM111B, FAM163B, FANCA, FANCD2, FANCE, FANCG, FANCI, FAT3, FBLN2, FBXO16, FBXO46, FBXO5, FGFR3, FIGNL1, FIRRM, FLT1, FLT4, FOXM1, FUT1,
FUT2, FUZ, FXYD6-FXYD2, FZD9, GAS2L3, GAS7, GEMIN2, GGT5, GINS1, GJD2, GLI3, GMNN, GNG13, GPC2, GPR137C, GPR37, GPRIN1, GPRIN3, GPSM2, GREP1, GRHL1, GRIK5, GRIN2B, GSTA2, GSTM1,
GSTM4, GTPBP3, GUCY1A1, H1-10, H1-3, H1-4, H1-5, H2AC11, H2AC12, H2AC14, H2AC20, H2AC21, H2AC25, H2AC4, H2AC7, H2BC11, H2BC13, H2BC14, H2BC17, H2BC18, H2BC21, H2BC26, H2BC3, H2BC4, H2BC5,
H3C13, H3C7, H4C15, HAND2, HASPIN, HAUS4, HAUS5, HELLS, HENMT1, HES4, HHEX, HILPDA, HJURP, HMCN1, HMGB2, HMGN2, HNMT, HOXA4, HOXC12, HOXC13, HOXD10, HOXD11, HPD, HR, HRCT1,
HS3ST5, HSPA2, HTR1B, HTR6, HUNK, IGSF10, IL11, INA, INAVA, INPP5D, IQGAP3, IRF2BP1, ISLR, ITLN2, JAG1, JPH3, KBTBD11, KCNH3, KCNH7, KCNJ4, KCNQ1, KCTD11, KCTD12, KHDC1, KIF12,
KIF14, KIF15, KIF18B, KIF20A, KIF22, KIF23, KIF24, KIF2C, KIFC1, KLF14, KMT5C, KNL1, KNSTRN, KNTC1, KRABD1, KREMEN2, KRT17, LBR, LDLRAD4, LGALS12, LGI3, LIN52, LIPE, LMNB1, LMX1B,
LOC105378220, LPL, LRIG1, LRRC7, LRRC75A, LRWD1, LYPD1, LZTS1, MAD2L1, MAMSTR, MB, MBLAC1, MCM10, MCM3, MCM7, MCM8, MEX3A, MEX3B, MGP, MIS18BP1, MLXIPL, MMS22L, MND1, MPZL2, MRPS25,
MSL3B, MTAP, MTFP1, MXD3, MYBL2, MYH14, MYL7, MYO15B, MYO7B, NCAPD2, NCAPG, NCAPG2, NCAPH, NCAPH2, NCOR1, NDC80, NECAB3, NEIL3, NEK2, NEU4, NEURL1B, NKAIN4, NOTCH3, NOVA2, NPAS3,
NPAS4, NPNT, NPTX2, NR1H4, NRARP, NRTN, NUF2, NUSAP1, NXPH2, NYAP2, OGG1, OIP5, OLFML1, OR51E1, ORC6, PABPC4L, PABPN1, PARP2, PATZ1, PBX1, PCDH10, PCDHA4, PCLAF, PCNA, PDE3A,
PDE8B, PDLIM7, PER1, PHF10, PHF19, PHYHIPL, PIANP, PIGL, PIK3R5, PIMREG, PITX2, PIWIL2, PIWIL3, PKMYT1, PKN3, PLEKHA4, PLEKHG2, PLK1, PLK4, PLPPR3, PMEPA1, POLE2, POLK, POSTN, PPARGC1A,
PPM1E, PPP2R3C, PRAP1, PRDM11, PRIM1, PRODH, PSRC1, RAD51, RAD51AP1, RAD54L, RANBP17, RASA4, RASA4B, RASL10B, RBM23, REXO5, RFC3, RFC4, RND1, RPUSD3, RTKN2, RUNX3, SACK1D, SAMD11, SAMD15,
SASS6, SAXO6, SBK1, SBSPON, SDC2, SEMA5B, SEPTIN4, SERPINB9, SETD5, SFMBT1, SGO1, SH2B2, SH2D3C, SHD, SHF, SINHCAF, SIPA1L2, SKA1, SLC25A15, SLC25A35, SLC6A11, SMAD6, SMC4, SMOC1, SNRPD2,
SP4, SPC24, SPC25, SPINK13, SPSB4, SPTB, SS18L1, ST6GALNAC3, ST6GALNAC5, STK39, STMN1, STOX1, STPG3, STRA6, SULT1E1, SULT4A1, SUV39H2, SYNE2, SYTL5, TCF15, TCIM, TEDC1, TEDC2, TES, TICRR,
TIGD3, TIMELESS, TLE2, TLL1, TMEM139, TMEM145, TMEM26, TMEM52, TMPO, TNFRSF10D, TNFRSF13C, TOP3A, TP73, TRA2B, TRIM59, TRIM7, TROAP, TSHZ1, TSPAN7, TSPEAR, TUBB8, TXNDC16, TYMS, UBE2QL1, UBE2T,
UCKL1, UNC5C, USH1G, USP37, VIPR1, VWA1, WDR76, WNK2, WNK3, WNT2, XRCC2, YPEL1, ZAN, ZBTB18, ZBTB46, ZBTB8B, ZFP37, ZMAT4, ZNF124, ZNF280B, ZNF367, ZNF519, ZNF608, ZNF620, ZNF695,
ZWINT, ZYG11A
